# BRD-K78930611_-666_HA1E_6.0_h_10.0_um

Organism: Homo sapiens
Source: Harmonizome dataset LINCS L1000 CMAP Signatures of Differentially Expressed Genes for Small Molecules
Set type: small molecule perturbation
Association: gene-small molecule associations by differential expression of gene following small molecule perturbation
Measurement: gene expression by L1000 assay

Increased expression (57):
- CST3 (cystatin C)
- NEAT1 (nuclear paraspeckle assembly transcript 1)
- SYNE3 (spectrin repeat containing nuclear envelope family member 3)
- RAP1GAP2 (RAP1 GTPase activating protein 2)
- ARID4B (AT-rich interaction domain 4B)
- ANKRD10 (ankyrin repeat domain 10)
- TUBB2B (tubulin beta 2B class IIb)
- CRIP1 (cysteine rich protein 1)
- TMT1A (thiol methyltransferase 1A)
- TRPS1 (transcriptional repressor GATA binding 1)
- HMOX1 (heme oxygenase 1)
- IL17RB (interleukin 17 receptor B)
- PCOLCE2 (procollagen C-endopeptidase enhancer 2)
- ANKRD36B (ankyrin repeat domain 36B)
- TIMM17B (translocase of inner mitochondrial membrane 17B)
- GRN (granulin precursor)
- PCDH9 (protocadherin 9)
- SPRY1 (sprouty RTK signaling antagonist 1)
- CCNG2 (cyclin G2)
- AKR1C1 (aldo-keto reductase family 1 member C1)
- PROM1 (prominin 1)
- TOB1 (transducer of ERBB2, 1)
- TGFBR3 (transforming growth factor beta receptor 3)
- PCP4 (Purkinje cell protein 4)
- BCL6 (BCL6 transcription repressor)
- HSD17B11 (hydroxysteroid 17-beta dehydrogenase 11)
- TSPAN13 (tetraspanin 13)
- BCL11A (BCL11 transcription factor A)
- MFAP5 (microfibril associated protein 5)
- GRIA2 (glutamate ionotropic receptor AMPA type subunit 2)
- RAD9A (RAD9 checkpoint clamp component A)
- SLC11A2 (solute carrier family 11 member 2)
- MXRA5 (matrix remodeling associated 5)
- GNAS (GNAS complex locus)
- ALB (albumin)
- 1060P11.3
- AKR1C3 (aldo-keto reductase family 1 member C3)
- S100P (S100 calcium binding protein P)
- NPY1R (neuropeptide Y receptor Y1)
- HBB (hemoglobin subunit beta)
- NELL2 (neural EGFL like 2)
- DDIT4 (DNA damage inducible transcript 4)
- ASS1 (argininosuccinate synthase 1)
- PERP (p53 apoptosis effector related to PMP22)
- MAN1A1 (mannosidase alpha class 1A member 1)
- SORBS1 (sorbin and SH3 domain containing 1)
- NUPR1 (nuclear protein 1, transcriptional regulator)
- QPCT (glutaminyl-peptide cyclotransferase)
- C1S (complement C1s)
- ZBTB35 (zinc finger and BTB domain containing 35)
- RFX5 (regulatory factor X5)
- SERPINF1 (serpin family F member 1)
- PIK3R1 (phosphoinositide-3-kinase regulatory subunit 1)
- ALDH1A1 (aldehyde dehydrogenase 1 family member A1)
- XYLT1 (xylosyltransferase 1)
- CTSB (cathepsin B)
- PCSK1 (proprotein convertase subtilisin/kexin type 1)

Decreased expression (38):
ABCC4 ANXA3 ARHGDIB BIRC3 BST2 CAV2 CDH11 CNN3 CPM CYB5A DUSP5 EDN1 EFEMP1 EFNB2 EGFR GPR37 GRAMD2B IGHM IGKV4-1 JCHAIN LGALS2 LITAF LPAR1 MBP MMP19
OPN3 PDGFA PDLIM5 PLA2G7 RASA1 RFTN1 RGS1 SDC4 SLC3A1 SRGN STAMBP THBS1 WASHC4
